Organism: Homo sapiens
Source: Enrichr library LINCS L1000 Chem Pert
Set type: genes differentially expressed after treatment with a drug or compound
Resource: https://clue.io/

Up-regulated or higher (33):
HGF C2orf68 FANCI TCEA2 CDC42BPA VPS28 MLLT11 BCL7A HLA-DRA SLC2A6 ZNF862 RAB31 CACTIN QTMAN BABAM2 MIR9-1HG C6orf62 CMA1 CD84 GULP1 HADHB ANXA11 SCRN1 LINC01565 GAA
C2orf72 DHRS2 C2 FN1 CTNNA1 BRD3 CHD3 FXYD5

Down-regulated or lower (52):
- ABCC6 (ATP binding cassette subfamily C member 6)
- ABCC8 (ATP binding cassette subfamily C member 8)
- ADCK2 (aarF domain containing kinase 2)
- ANK1 (ankyrin 1)
- ARHGAP33 (Rho GTPase activating protein 33)
- ARHGAP35 (Rho GTPase activating protein 35)
- ARID1A (AT-rich interaction domain 1A)
- ATXN10 (ataxin 10)
- BIRC3 (baculoviral IAP repeat containing 3)
- CALU (calumenin)
- CASP1 (caspase 1)
- CD69 (CD69 molecule)
- CNOT4 (CCR4-NOT transcription complex subunit 4)
- CRKL (CRK like proto-oncogene, adaptor protein)
- CTSL (cathepsin L)
- DHX29 (DExH-box helicase 29)
- ELOVL6 (ELOVL fatty acid elongase 6)
- ELSPBP1 (epididymal sperm binding protein 1)
- GM2A (ganglioside GM2 activator)
- H2BC8 (H2B clustered histone 8)
- IDUA (alpha-L-iduronidase)
- INPP5D (inositol polyphosphate-5-phosphatase D)
- IQCH (IQ motif containing H)
- ITGB5 (integrin subunit beta 5)
- KAT8 (lysine acetyltransferase 8)
- KCNA6 (potassium voltage-gated channel subfamily A member 6)
- KDM4C (lysine demethylase 4C)
- KIF15 (kinesin family member 15)
- LAG3 (lymphocyte activating 3)
- LGR4 (leucine rich repeat containing G protein-coupled receptor 4)
- LSM14A (LSM14A mRNA processing body assembly factor)
- MAB21L1 (mab-21 like 1)
- MAPK14 (mitogen-activated protein kinase 14)
- MARS1 (methionyl-tRNA synthetase 1)
- PDE4DIP (phosphodiesterase 4D interacting protein)
- PPIA (peptidylprolyl isomerase A)
- SHTN1 (shootin 1)
- SIGLEC8 (sialic acid binding Ig like lectin 8)
- SMYD3 (SET and MYND domain containing 3)
- SPICE1 (spindle and centriole associated protein 1)
- TEAD3 (TEA domain transcription factor 3)
- TES (testin LIM domain protein)
- TRAM2 (translocation associated membrane protein 2)
- ZNF783 (zinc finger protein 783)
- ZNF787 (zinc finger protein 787)
- ZNF79 (zinc finger protein 79)
- ZNHIT2 (zinc finger HIT-type containing 2)
- ZNHIT3 (zinc finger HIT-type containing 3)
- ZNHIT6 (zinc finger HIT-type containing 6)
- ZSCAN12 (zinc finger and SCAN domain containing 12)
- ZSCAN16 (zinc finger and SCAN domain containing 16)
- ZYX (zyxin)

Gene set: CPC013 VCAP 6H-BRD-K42644990-10.0
